DA-75-KD59_1uM
Homo sapiens, Harmonizome dataset NIBR DRUG-seq U2OS MoA Box Gene Expression Profiles

Dose=1uM, (2S,3R)-N1-((S)-3,3-dimethyl-1-(methylamino)-1-oxobutan-2-yl)-N4-hydroxy-3-(hydroxymethyl)-2-p-tolylsuccinamide, MMP-13 (Collagenase 3) Inhibitors;MMP-9 (Gelatinase B) Inhibitors;MMP-1 (Interstitial Collagenase) Inhibitors;ADAM17 (TNF-alpha-Converting Enzyme (TACE) Inhibitors);MMP-2 (Gelatinase A) Inhibitors targeting MMP1, MMP2, MMP9, MMP13, ADAM17 (Novartis, 9907830)

Link: https://pubchem.ncbi.nlm.nih.gov/compound/9907830
Set type: drug perturbation
Association: gene-drug perturbation associations by differential expression of gene following drug perturbation
Measurement: gene expression by RNA-seq

Increased expression (17):
BEST1, FTL, FTH1, TRIM16, TXNRD1, PGP, CLPTM1L, SQSTM1, NQO1, AKR1B1, XAGE1A, CLU, CRYAB, AKR1C3, PRDX1, KIAA0319, MYL6

Decreased expression (18):
- TGM2 (transglutaminase 2)
- APOBEC3B (apolipoprotein B mRNA editing enzyme catalytic subunit 3B)
- RAB34 (RAB34, member RAS oncogene family)
- SREBF1 (sterol regulatory element binding transcription factor 1)
- LOXL4 (lysyl oxidase like 4)
- KRT8 (keratin 8)
- ANXA11 (annexin A11)
- CPA4 (carboxypeptidase A4)
- KRTAP2-3 (keratin associated protein 2-3)
- TINAGL1 (tubulointerstitial nephritis antigen like 1)
- KLK6 (kallikrein related peptidase 6)
- RNF187 (ring finger protein 187)
- MDK (midkine)
- UPP1 (uridine phosphorylase 1)
- DNAJB1 (DnaJ heat shock protein family (Hsp40) member B1)
- ZXDB (zinc finger X-linked duplicated B)
- IFFO2 (intermediate filament family orphan 2)
- PMEPA1 (prostate transmembrane protein, androgen induced 1)
